# CPC014 HCC515 6H-BRD-U44618005-10.0

Organism: Homo sapiens
Source: Enrichr library LINCS L1000 Chem Pert
Set type: genes differentially expressed after treatment with a drug or compound
Resource: https://clue.io/

Up-regulated or higher (69):
- ABR (ABR activator of RhoGEF and GTPase)
- ACO2 (aconitase 2)
- ACTN2 (actinin alpha 2)
- ADRA1A (adrenoceptor alpha 1A)
- ANKRD12 (ankyrin repeat domain 12)
- ARID4B (AT-rich interaction domain 4B)
- BMP7 (bone morphogenetic protein 7)
- BMPR1A (bone morphogenetic protein receptor type 1A)
- BRD3OS (BRD3 opposite strand)
- C2orf68 (chromosome 2 open reading frame 68)
- C5 (complement C5)
- CA14 (carbonic anhydrase 14)
- CASP6 (caspase 6)
- CBLL1 (Cbl proto-oncogene like 1)
- CCHCR1 (coiled-coil alpha-helical rod protein 1)
- CCL8 (C-C motif chemokine ligand 8)
- CCNH (cyclin H)
- CD81 (CD81 molecule)
- CDH3 (cadherin 3)
- CHRDL1 (chordin like 1)
- CIZ1 (CDKN1A interacting zinc finger protein 1)
- CLCN7 (Cl-/H+ antiporter 7)
- CLEC4A (C-type lectin domain family 4 member A)
- CLN3 (CLN3 lysosomal/endosomal transmembrane protein, battenin)
- CLPX (caseinolytic mitochondrial matrix peptidase chaperone subunit X)
- COPS8 (COP9 signalosome subunit 8)
- CR2 (complement C3d receptor 2)
- DSG2 (desmoglein 2)
- DYNC1LI1 (dynein cytoplasmic 1 light intermediate chain 1)
- E2F2 (E2F transcription factor 2)
- EDA (ectodysplasin A)
- ELK4 (ETS transcription factor ELK4)
- ELP4 (elongator acetyltransferase complex subunit 4)
- ENTREP3 (endosomal transmembrane epsin interactor 3)
- EP300 (EP300 lysine acetyltransferase)
- ESR1 (estrogen receptor 1)
- FAM182B (family with sequence similarity 182 member B)
- FAM184A (family with sequence similarity 184 member A)
- FBXL12 (F-box and leucine rich repeat protein 12)
- FPGS (folylpolyglutamate synthase)
- FRS2 (fibroblast growth factor receptor substrate 2)
- FZD2 (frizzled class receptor 2)
- GNB5 (G protein subunit beta 5)
- GRIK1 (glutamate ionotropic receptor kainate type subunit 1)
- HSPH1 (heat shock protein family H (Hsp110) member 1)
- IGHM (immunoglobulin heavy constant mu)
- IL16 (interleukin 16)
- KANSL1L (KAT8 regulatory NSL complex subunit 1 like)
- LSM14A (LSM14A mRNA processing body assembly factor)
- LST1 (leukocyte specific transcript 1)
- MAP2K2 (mitogen-activated protein kinase kinase 2)
- MARS1 (methionyl-tRNA synthetase 1)
- MEIS3P1 (Meis homeobox 3 pseudogene 1)
- MELK (maternal embryonic leucine zipper kinase)
- PKLR (pyruvate kinase L/R)
- PPP1R17 (protein phosphatase 1 regulatory subunit 17)
- PRAF2 (PRA1 domain family member 2)
- REX1BD (required for excision 1-B domain containing)
- RGS5 (regulator of G protein signaling 5)
- RPL18 (ribosomal protein L18)
- SMC1A (structural maintenance of chromosomes 1A)
- SOX11 (SRY-box transcription factor 11)
- SOX4 (SRY-box transcription factor 4)
- SPAG7 (sperm associated antigen 7)
- STK10 (serine/threonine kinase 10)
- TM4SF1 (transmembrane 4 L six family member 1)
- TRIM13 (tripartite motif containing 13)
- ZNF821 (zinc finger protein 821)
- ZNF83 (zinc finger protein 83)

Down-regulated or lower (68):
BIN1, NPR1, CYP21A2, LDOC1, ALPG, ZNHIT1, DNAJB4, RAC2, ZNRF4, RNF128, HACL2, CREBBP, EPHA3, APOF, ZZEF1, IMPG1, BRAP, ZPBP, ZSCAN12, GM2A, DRAM1, AGFG1, BCAT2, BLTP2, ZRSR2,
BAHCC1, ATP5MJ, MIA2, DKFZP434C153, AOX1, BCAT1, IPO7, JMJD7, ZP2, KIF14, CDC27, ABCC8, CLU, ATG12, PPP6R1, LRP10, LINC00574, CEP290, SH3BP5, GCAT, AKR1B1, POLR1HASP, ANXA11, ZNF839, DCAF6,
ZNF84, CEP104, NOLC1, ABCC6, F11R, AGL, LOC100505650, CDC40, MAP1LC3B, CREBL2, EED, ZZZ3, RAD9A, ZYX, ABHD6, ZNF93, CACNA1I, TLE6
